BRD-K83846772
Homo sapiens, Harmonizome dataset LINCS L1000 CMAP Chemical Perturbation Consensus Signatures

Set type: small molecule perturbation
Association: gene-small molecule associations by differential expression of gene following small molecule perturbation
Measurement: gene expression by L1000 assay

Increased expression (222):
COL1A2, WNT5A, COL3A1, PTPRF, COL1A1, TSN, IFT56, CDH17, ACD, LAMA4, MATCAP2, FGF7, CAMSAP2, PAFAH1B1, COL6A3, GATA4, IGSF3, GBP2, KRT20, PDZRN3, RPGRIP1L, FOXL2, ITGA5, TM4SF20, NR0B1,
ANTXR1, SEMG2, VSTM4, SIRT4, ARL15, PIWIL1, ZDHHC8BP, COX7A1, NCBP2, HOXB9, HEPH, ZFP37, GREM1, IFT70A, RPS15A, WNT2B, CHRNB4, DNASE1, ATP13A3, PRRX1, PLEKHO1, IGFBP3, IFT140, COL4A1, ANGPT2,
AEBP1, UBE3C, FILIP1L, SI, ETAA1, SMARCB1, YJU2B, PTHLH, ADH1A, ARSJ, PSG1, RARS2, CRB1, MMP12, CMPK1, SREK1IP1, MAP3K6, KLHDC2, TSPAN5, C17orf75, CCL7, EDNRA, CCN5, SUSD4, MID1IP1,
HMGCL, KRT24, LUM, KCNMA1, ECM2, ADAM5, ACTA2, H2BC5, PCGF1, PAK2, SMARCD3, COL5A1, ATP9A, CDC42EP3, PLAAT1, HCP5, AHDC1, PCDHGB4, RHBG, FPGS, CBX3, ZNF79, USP27X, SRSF4, COLEC11,
ANGPTL2, GALT, RALGDS, CRYBA2, COL19A1, CLDN5, G0S2, NCOA3, SPATA6L, GEMIN8, FKBP14, INSM1, GNG4, SPEG, CFTR, CYLC2, KRT12, DMRT1, SMARCE1, REPIN1, NIT1, FCER2, PSMD5, PRKAG2, BBS9,
REEP1, COL6A2, B3GALT2, WLS, ANG, CFD, PSG2, FRK, PSG4, ADAM12, IFT74, MYLK3, E4F1, PACRG, FGF12, SHISAL1, KAT8, SNX13, RBFOX2, GPR35, SETMAR, COLGALT1, KLHDC8A, PLP2, BGN,
SNED1, SERPING1, MAN2B1, INHBB, CFP, VWF, ECI1, ARL4A, ZNF232, TNFAIP1, ANKEF1, VTN, HOXD9, KDM1A, ANKRD40CL, RNH1, ZNF112, TUBA1A, SPO11, IL2, GREM2, CERT1, TRPC4, DPY19L1P1, MR1,
IL13RA2, POGLUT2, ANP32B, SEMA3C, MTTP, CYP4F11, KRTAP1-1, EDDM3A, POLD2, AFAP1, SPI1, ZSCAN31, TNFRSF4, ADGRE2, LLGL2, VGLL3, VAMP4, HMGN4, AVPR1A, TESK1, PKD1, SPARCL1, SYT13, CLSPN, GRIK2,
SLC4A2, KCNK2, MMP19, HPR, BRS3, FAM169A, BEND5, SULF1, UBQLN2, NEUROD1, FKBP9, ARHGEF10L, SIRPG, NRXN2, LPAR2, EGFL7, ZNF702P, ZNF821, MSH6, HAPLN1, ZNF23, OR7E24

Decreased expression (232):
SLC22A6, NPHS2, UMOD, SLC13A3, CLDN10, RPA4, RPS29, EPHA4, MSRA, GBA3, TYRP1, PIP4K2A, OCA2, OSBPL9, RBM19, KL, EGOT, GFRA3, FGF1, SFRP1, LMO2, CUBN, YWHAB, PRDM1, B3GNT4,
HDC, AJAP1, SLC22A2, NPHS1, PMEL, ARHGAP15, CCKBR, TP53TG1, NECAB2, SCAF4, BBOX1, SLIRP, SLC22A8, ABCB1, TEX10, RPL23AP32, EVL, SERPINI1, IFIT2, RPS14P3, WNT8B, SLC11A2, CAPN3, P2RY14, PTER,
COX6A1, PRKCQ, KCNMB3, KLRG1, SLC6A13, BTG2-DT, LPAR3, PFDN1, PSMD14, FOXN1, PIK3CG, CSF2RB, BEST1, PPP2CA, RPN2, KCTD14, PHF20L1, H2BC3, NAA16, LRIG1, C8orf44, STRN, CHIA, NOP10, MC4R,
NMRK2, MYO16, SLC12A1, ACSBG1, AVPI1, FZD4, UBE4A, SLC22A14, VAMP8, PPP1R16B, KCNMB4, NPAP1, TSPYL4, CARD8, SLC17A1, TRPV5, HAO2, PCNT, RELB, CHST4, CSNK1A1, AIF1, SLC2A9, CIT, GPM6B,
KLRK1, UQCRQ, NDUFA1, FKBP11, PIGG, IL18R1, IDE, STARD13, RAB38, AKAP5, TZMP1, ACP6, OR2S2, VDAC1, AGPAT5, FMO1, CLDN16, DOLPP1, RPS27L, CHD7, TNIK, PABPC3, ORC1, CTNND2, AFF2,
GLA, CLDN6, SATB2, UBA52, ATM, POLA1, GHITM, RPL29, CDH6, LGALS8, CCNG1, PNMA8A, EAF2, GPR65, SLC5A5, CAPN9, RNF185, SETD3, GPR143, MAPRE1, UQCRH, RPL11, INCENP, NDUFB1, RUNDC3B,
USP2, LETM1, PPM1D, FCER1A, TRIM48, KIF5A, SCTR, AQP2, EBLN2, SLC30A9, TRIM66, GLI1, PHYHIP, MFNG, STOM, CX3CR1, PRKX, SLC4A4, LRP2, GPR137, SAP30L-AS1, RPLP1, OVGP1, SLCO4C1, KLRB1,
ALKBH1, ME3, PAK3, ADGRA3, ASAH1, CCN3, UCHL1, MT4, SLC12A3, DNAJA4, PLEKHA4, RACK1, TOGARAM1, CNTN6, NOCT, LARGE1, CD33, SLC6A12, RPS28, UBTD1, VILL, SLC45A2, HSPA2, CLEC4A, ARHGAP19,
CXCR1, CRYAA, PCLAF, CTSH, CHRNA1, KCNJ15, KCNAB3, CHEK2, TAL1, PTH1R, DRICH1, LTA4H, APOM, CNNM2, DDX27, AGTPBP1, MIA, MC1R, MDH1, MAGI1, SALL2, TSPAN12, RRH, ANXA3, PRKAR2B,
LDOC1, PTPRD, UCHL3, DPP6, SLC9A5, GNRH1, SMC2
